Signature: NMDA
Species: Rattus norvegicus
Database: PTMsigDB
Category: sites that change under a treatment, curated by PhosphoSitePlus

Proteins with sites that go up (6):
- Th (tyrosine hydroxylase): S19 up; PMID 10820208, 16626642, 11207812
- Mapk1 (mitogen activated protein kinase 1): T183 up; Y185 up; PMID 10804193, 20826662
- Camk2a (calcium/calmodulin-dependent protein kinase II alpha): T286 up; PMID 15944388, 21059908
- Ptk2b (protein tyrosine kinase 2 beta): Y402 up; PMID 20826662, 20071509
- Gria2 (glutamate ionotropic receptor AMPA type subunit 2): S880 up; PMID 18077702, 19279258
- Mapk3 (mitogen activated protein kinase 3): T203 up; Y205 up; PMID 20826662, 10804193
